# CPC006 NCIH1694 6H-penfluridol-30.0

Organism: Homo sapiens
Source: Enrichr library LINCS L1000 Chem Pert
Set type: genes differentially expressed after treatment with a drug or compound
Resource: https://clue.io/

Up-regulated or higher (91):
TIMM44, LIMK1, C11orf71, DDX31, NCR3, IGHM, ZNRF4, APEH, DPF2, CDC40, KDM4A, UBAP2L, ADD3, ITPK1, ITCH, ZZZ3, GRIK1, DNTTIP2, FERMT2, PIP4K2A, CFAP68, KPNA6, SIGLEC8, IPPK, NBR1,
HSP90B1, LOC100508797, ZPBP, PAX4, MFNG, ZP2, POLR1HASP, PATJ, AASS, ADAMTS8, TBC1D1, ANO10, ZNF84, MAP2K2, AAK1, RTN3, SPICE1, ZNHIT1, HSPH1, MEIS3P1, TAPBPL, ITGB1BP1, PWP1, FOXC2, KPNB1,
ZZEF1, HMGA2, PSMD10, ZNF93, CCND2, CCDC59, ITGA2B, PLCE1, NPHP4, DVL1, EPS15, PLA2G2E, MTMR7, AKAP9, ZNF839, MT1G, ZRSR2, MACO1, ANK2, ZNF365, BCL7C, ZNF586, ITGA4, SNAP25, YRDC,
CD44, HTR5A, NFIB, HACL2, KLHL27, ESR1, DICER1, CLCNKB, IL16, DERA, DEFB1, IGFALS, HUNK, JPT2, COX7C, MTMR1

Down-regulated or lower (71):
ACOT9, ACSL1, ACYP2, ADCK2, ADCY2, ALDH3B1, ANKRD12, AOX1, ARHGDIA, ARRB2, ART3, ASAP3, ASPN, ATP6V1C1, ATXN7L1, BABAM2, BEX4, BLK, BRD4, BTC, CALM1, CALM3, CASKIN2, CASP2, CCDC33,
CD24, CD33, CD81, CDC14B, CDKN1C, CDV3, CEBPE, CELSR3, CENPS, CLN3, COL8A1, COL9A2, COPB2, CREBBP, CSNK2A1, CUL9, CYLD, DAXX, DCP1A, DHRS2, DLGAP1, DLK2, DNAH9, DUSP3, ELK1,
ENPP1, EP300, ERG28, FGA, FOXG1, FZD9, G3BP1, GDPD5, HHEX, HLA-DRA, ICAM3, IGFBP3, LOC400084, LPGAT1, NOP14-AS1, NUP153, OR10J1, PGM1, PPID, TMEM230, ZNF862
